# LJP007 HEPG2 24H-OSI-930-0.37

Organism: Homo sapiens
Source: Enrichr library LINCS L1000 Chem Pert
Set type: genes differentially expressed after treatment with a drug or compound
Resource: https://clue.io/

Up-regulated or higher (42):
ACTN1, AKAP12, APOD, ASPN, AZGP1, BIK, CAVIN1, CCN1, CHMP6, CLDN4, COL10A1, DUSP6, EGR1, EGR3, ELK3, FHL2, GOLM1, GPRC5A, HLA-DQA1, HOXB2, HOXB6, IER3, LGALS2, LOXL2, MICAL2,
MOK, NRN1, NRP1, PDP1, PHLDA2, PIK3C2B, PLAUR, PPP1R13B, PTGER3, SRPX, STK39, TGFBR2, THBS2, TSC22D1, WT1, XIST, ZBTB18

Down-regulated or lower (37):
- SELENOP (selenoprotein P)
- CDH1 (cadherin 1)
- CLU (clusterin)
- PENK (proenkephalin)
- TACSTD2 (tumor associated calcium signal transducer 2)
- ID4 (inhibitor of DNA binding 4)
- SERPINA3 (serpin family A member 3)
- KRT7 (keratin 7)
- ACTC1 (actin alpha cardiac muscle 1)
- SPRR1A (small proline rich protein 1A)
- MKNK1 (MAPK interacting serine/threonine kinase 1)
- NAV2 (neuron navigator 2)
- GPC3 (glypican 3)
- IL1R2 (interleukin 1 receptor type 2)
- MT1F (metallothionein 1F)
- KDM5D (lysine demethylase 5D)
- PLPP3 (phospholipid phosphatase 3)
- CRYAB (crystallin alpha B)
- EIF1AY (eukaryotic translation initiation factor 1A Y-linked)
- GPM6B (glycoprotein M6B)
- HMOX1 (heme oxygenase 1)
- NTS (neurotensin)
- CEBPA (CCAAT enhancer binding protein alpha)
- BMP2 (bone morphogenetic protein 2)
- GSTA4 (glutathione S-transferase alpha 4)
- FBN2 (fibrillin 2)
- ENPP2 (ectonucleotide pyrophosphatase/phosphodiesterase 2)
- DDX3Y (DEAD-box helicase 3 Y-linked)
- PTN (pleiotrophin)
- TMT1A (thiol methyltransferase 1A)
- MT1M (metallothionein 1M)
- IFITM1 (interferon induced transmembrane protein 1)
- CXADR (CXADR cell adhesion molecule)
- IDI1 (isopentenyl-diphosphate delta isomerase 1)
- FBLN1 (fibulin 1)
- TPD52L1 (TPD52 like 1)
- XYLT1 (xylosyltransferase 1)
